Organism: Homo sapiens
Source: Enrichr library LINCS L1000 Chem Pert
Set type: genes differentially expressed after treatment with a drug or compound
Resource: https://clue.io/

Up-regulated or higher (122):
PAX4, CEP72, FAM149B1, CCDC106, ASIC2, DHRS7, ILK, ZNF451, TANC2, AKR1C3, RNGTT, ATP5F1D, CNMD, SYK, CEP76, COL1A1, ATP1A1, PHKB, FOXI1, CCL5, RAC2, CLDN7, BCL10, ATF1, FZD3,
EMC7, OAZ2, ANKMY1, ATXN2L, EPB41L3, CTBP2, VAV3, FOSL1, NR0B2, BRS3, BMP8A, SRCAP, PPIA, FBLN1, BCR, IGF2BP2, POLE2, LOXL3, ANP32A, DNAI2, OR2B2, AQP1, HTR5A, BCKDK, HNRNPH2,
GTF2H2B, XK, ATP2C1, CDC25B, TCF12, RUVBL1, ATXN10, EIF4E, TATDN2, ARHGEF3, DBH, HSD17B11, CCHCR1, ACTG1, ZNHIT2, CPD, CUL4B, AGO2, B4GALT4, GPR22, ARHGAP19, CLEC4M, CACNA1A, FRS2, FBXO24,
ARHGAP22, BICD2, CD244, TMCO1, HNRNPH3, ARHGEF15, ST8SIA3, GULP1, CA4, EHD1, CERS4, PTK2B, ALDH18A1, MAGOHB, ISG20L2, AKR1B1, PPIL2, NOS3, PLCE1, DLEC1, LILRB3, CCND1, COL4A3, ADCY2, EHMT1,
CLN8, HDAC6, EIF1AX, XBP1, BAZ2A, CNPY2, CCR9, FDFT1, CD80, AURKA, HLF, E2F2, RAP1GAP, GUCY1B1, CHMP1B, GNL3L, HEMK1, KIF5C, CCT8, PCLAF, APBB2, TALDO1

Down-regulated or lower (50):
ABCA1, ACO2, ADCK2, ADI1, ANO1, ANO3, API5, APOA1, ARHGAP25, BCAP29, CACNA1I, CD40, CDC6, CDKN1C, CES2, COBLL1, COL6A1, COPB2, DOCK9, EID1, FAM53B, FGA, FKBP4, FOS, GATA3,
GFPT1, GM2A, GTF3C2, HADHA, HHLA1, HUNK, IDH3G, IFNGR1, IGF2R, IGFALS, IL1R1, ITPR1, MELK, MPP3, NMT1, OXCT1, PLPP1, PTPRJ, RPN1, SLITRK2, SMNDC1, STAT5B, TIMP2, TMEM74B, TNIP1

Gene set: CPC006 SNU1040 6H-phorbol-12-myristate-13-acetate (pma)-10.0
